# VAMP7 KD human GSE56102 sample 2991

Organism: Homo sapiens
Source: Enrichr library Gene Perturbations from GEO
Set type: genes differentially expressed after knockdown, knockout, mutation or overexpression of the named gene
Resource: http://www.ncbi.nlm.nih.gov/geo/

Up-regulated or higher (310):
RPS25, MAGED4B, ATP5F1A, ACADM, SMARCC1, SRSF9, MARCKSL1, RPLP0P6, KHDC4, IPO7, FAM220A, SMS, PABPC4, FUS, CENPH, CCNL2, POLR2E, M6PR, ZNG1F, GOLGA8B, MRPL37, PFKM, CDK5RAP3, KRT18, KIF14,
IARS1, NACA4P, LDHB, NASP, NOP58, PEDS1-UBE2V1, ANP32A, ACTG1, CALR, ADAR, NDUFS2, WASH2P, ZWINT, SNRPE, TIAM1, EEF1B2, MRFAP1, UBAP2, YAP1, PPA1, LOC100129361, RAD51AP1, HMGB1, DDX6, MT-CO2,
ZNF423, EEF1G, SOX2, EMX2, TAF1D, HERPUD1, HMGA1, SACK1D, EIF2S3, GARS1, SERPINH1, NPIPA1, EPB41L4A-AS1, YWHAG, SEC61B, ID2B, FADS1, PKDCC, SRP9, ALDH9A1, HSP90AB1, COLCA1, EIF3CL, ARMCX1, RPS15A,
IL17RD, RBBP7, RPL34, NCK2, MAGOH, MAGED1, DLK1, ARL4C, RMI2, EIF3L, UBE2C, HNRNPC, SMC1A, LAMC1, EIF4B, STRAP, CTCF, MLF2, HNRNPA3, LOC399491, HNRNPUL1, MRFAP1L1, OTX2, ATF4, PABPN1,
ILF2, PKD1P1, RASEF, SYF2, SALL2, CYFIP1, DDX1, HNRNPA2B1, RPL4, HSP90AA1, ZIC2, RPL26, PDIA6, BASP1, SRRM1, MCM7, RPS20, HES1, EEF2, BCAT1, NOP53, NONO, CLK2, SLC25A6, HNRNPDL,
CALM2, DNMT1, PI4KAP2, IMPDH2, COPS5, RPL6, NDN, CRNDE, PRTG, OXA1L, KIF18B, NPIPB5, CDCA7L, IVNS1ABP, TCERG1, PPP1CA, KTN1, PRR11, NAP1L1, RRAGA, SNHG8, WBP11, RACGAP1, UBB, GANAB,
SEMA4C, UBE2E3, SMNDC1, EIF3A, LHX2, C2CD5, RPL13AP6, LOC642846, RFC4, DPM1, RPL7L1, EEF1A1, SUCO, SON, SNHG1, GDI1, NIPSNAP1, SOX11, NBPF14, COL4A6, FZD1, SLIRP, PSMC1, CBX1, PSMD10,
RPS8, THAP9-AS1, PEBP1, COL2A1, JAG1, LMNB1, MMADHC, MT-ND4, MT-ATP6, CDK4, SET, UFC1, ZRANB2, PUM1, HSPA5, ATP6AP1, RPA3, TSPAN18, RPL21, QARS, SNHG16, PTPRO, LOC100507625, CLDN12, CRABP2,
GLI3, GOLGA8A, AUTS2, TUBB, ICE1, EIF3E, DCAF6, TCEAL9, MCM6, RPL3, CD81, YBX3, RPL7, MTA1, PRPF8, CDK2AP1, PTTG1, ATP1A2, MT-ND3, ENO1, GOLGA6L5P, COL4A5, ENO2, HNRNPA1L2, PARK7,
HNRNPUL2-BSCL2, RGPD8, CCT2, RPS18, YARS2, PDIA3, H3-3B, GPX4, SALL1, MSMO1, ID2, CSDE1, BMS1, PHF6, GATD3, MT-CO1, SUMO2, IRS2, NBPF15, RPL37A, GNAS, SRSF5, RUMY4, EIF2A, PILRB,
RACK1, ANP32E, ZNF146, EIF4A1, HNRNPU, DPY19L3, NCAPD2, EI24, RPL10, ARGLU1, HMGB2, BEX4, WLS, GNPDA1, UBC, MKNK2, SLC5A6, CHP1, IGF2BP3, DPYSL2, NR6A1, CBX3, SRSF11, KYAT3, CXADR,
SLC25A3, NACA, CDC37, GSPT2, KHDRBS1, EIF4A2, EIF3D, PSMG2, MT-ND2, CNOT7, LASP1, RRS1, CTNNAL1, HSPD1, TPBG, SERBP1, ADAM10, RPSA, MYH10, EEF1A1P9, NUCLEOLIN, H3P6, HSP90B1, NSUN5P1, OVOS2P,
FZD7, ACTMAP, CIRBP, ATP5PB, CERS2, H2AZ1, NES, GJA1, CCNB1IP1, KIAA0232

Down-regulated or lower (290):
ABRACL ALYREF ANAPC11 ANP32B ANXA5 AP1S2 APOC1 ARF5 ARL6IP1 ARMCX2 ASS1 ATP5F1B ATP5F1E ATP5MC3 ATP5ME ATP5MF ATP5MG ATP5MJ ATP5MK ATP5PO ATP6V0B ATRAID B2M BCAS2 BEX3
BOLA3 BTBD1 C12orf57 C14orf119 C17orf75 C1QBP CAP1 CCNB1 CCT3 CD63 CHCHD1 CHCHD2 CHSY1 CIAO2A CIAO2B CKS1B CKS2 CLIC1 CNIH4 COX4I1 COX5B COX6A1 COX7A2 COX7A2L COX7B
COXFA4 CSRP2 CYC1 DBI DCTN3 DCTPP1 DEK DNAAF2 DYNLL1 DYNLT1 ELOB EMC4 EMG1 ENOPH1 ERH ETFA FAM216A FDPS FEN1 FKBP1B FNTA FUNDC2 GAGE12C GAGE2D GAGE3
GAGE5 GAGE8 GINS1 GMNN GNG10 GNG5 GOLT1B GPR19 GPX1 GSTO1 GTF3A H4C3 HAUS1 HDAC1 HIGD1A HINT1 HMGN2 HMGN3 HNRNPA1P10 HSBP1 HSD17B10 HSPA8 HSPE1 IER2 IFITM1
IFITM2 IFITM3 IGFBP2 IRF2BPL ISCU JTB LAMTOR5 LAPTM4A LAPTM4B LBH LDHA LGI1 LOC100505584 LOC100506748 LRRC47 LSM7 LYPLA1 MAD2L1 MDH2 MDK MELK MEST MGST1 MIF MIR1244-3
MORF4 MRPL11 MRPL32 MRPL33 MRPS15 MRPS21 MT1E MT1X MTCH1 MYL12A MYL6 NANOG NAXE NCKAP1 NDUFA1 NDUFA11 NDUFA12 NDUFA13 NDUFAB1 NDUFB1 NDUFB11 NDUFB2 NDUFB5 NDUFB9 NDUFC2
NDUFS5 NDUFS6 NHP2 NICOL1 NIF3L1 NME1 NOP10 NUTF2 NXN OAT OAZ1 OLA1 OST4 PABPC3 PARP1 PCNA PDCD10 PDHB PEG3 PFDN5 PFN1 PGAM1 PGM1 PHB2 PLS3
POLE3 POLR2G POLR2L POU5F1B POU5F1P4 PPIB PPT1 PRDX1 PRDX2 PRDX4 PRDX5 PRXL2A PSMA4 PSMB3 PSMB6 PSMC6 PSMD14 PTMAP5 PXMP2 RAB5IF RBBP8 RBX1 RCN2 RNASEH2A RNF11
ROMO1 RPL12 RPL18AP3 RPL22L1 RPL24 RPL27 RPL29 RPL35 RPL36 RPL36A RPL39 RPL41 RPL9 RPS13 RPS14P3 RPS15 RPS16 RPS17 RPS19 RPS21 RPS26 RPS29 RPS4X RPS5 RPS7
RPS9 RRM2 RSL24D1 S100A10 S100A11 S100A4 SDE2 SEC13 SEC31B SELENOF SELENOH SELENOK SELENOP SEPTIN10 SERF2 SFRP2 SINHCAF SLC38A1 SNHG29 SNHG6 SNRNP40 SNRPB SNRPD2 SNRPF SNRPG
SOD1 SPARC SRP14 SRSF3 SSR2 STOML2 SUB1 TAGLN2 TBCA TDP2 TFRC TMA7 TMEM14A TMEM14B TMEM258 TMSB10 TMSB15A TMSB4X TOMM5 TPI1 TPM1 TRMT112 TUBA1A TUBB2B TXNDC12
TXNDC17 UBE2T UFD1 UQCR11 UQCRFS1 UQCRQ UXT VAMP7 VBP1 VDAC3 WDR82 WEE1 YWHAE YWHAQ ZMPSTE24

Study: GSE56102
